Set: Chlorsulfuron
Species: Homo sapiens
Database: Enrichr library Proteomics Drug Atlas 2023
Set type: proteins whose abundance changes after treatment with a compound
Resource: https://www.nature.com/articles/s41587-022-01539-0

Up-regulated or higher (145):
DPY30, TPM3, SF3B5, LSM1, CRADD, GLRX5, ASNSD1, GCSH, LIN7A, PPP2R3A, RBBP8, LENG9, RPLP2, MXRA7, ARHGEF37, BCAS2, DCTN2, NUCB2, BOLA1, RBPJL, CELSR2, PPP1R2B, PFDN4, SLC25A28, GEMIN6,
UBE2E2, PTMA, ZNF503, PIH1D1, PFDN1, MAP4K4, IFT38, RPGR, CCNQ, MRNIP, UBAP1, SYAP1, ESCO1, ACD, HMGXB3, PEA15, GTSF1, RPLP1, BRF2, NDUFAB1, BLOC1S3, ABLIM2, PTRHD1, GINS4, CALM2,
CCDC18, TPM4, GPN2, CC2D2A, MCFD2, YAP1, ENO1, GINS3, NFU1, CPEB2, TBC1D30, CPA4, NUCB1, PNPO, TPM1, MCRIP1, PAFAH1B2, KCTD17, FAM133A, GNB5, TTLL4, TPGS1, UBN1, BHLHA15, NUP62,
PPP1R13B, CLTA, MNT, HYPK, TMSB10, RABEP1, CHCHD4, PARD6G, PACS2, CIB1, UNC80, LGALSL, GON7, BAIAP2, S100A14, ZFP90, DTNA, JMJD4, MYL6, MRFAP1, DES, HGH1, FAM177A1, RPE, CIRSR,
CSTF2T, COMMD8, LRRC7, SNX15, ERH, MON1A, KHNYN, BICRA, MAP3K2, TIMM29, PAIP2, ZBTB39, TNNC2, UBQLN2, CLTB, DCTPP1, DGKH, COX10, ATP5PF, PAFAH1B3, ZNRD2, IP6K1, CALB2, DDTL, ZBED4,
MAP3K9, UQCRH, RNASEH2C, CSTF2, PTMS, GATC, GRAMD1A, TOR1AIP2, LSM3, UBQLN1, FAM89A, SPIRE1, CKS2, NFE2L1, TOMM5, ABCA13, HEATR5A, MTPN, ZNF428, ZNF280B

Down-regulated or lower (147):
ABCC3, ALAD, ALKBH5, AMDHD1, ANTXR1, AP1S2, AP4M1, APOBEC3F, ARHGAP23, ARHGEF40, ASAP2, B4GALT7, BAK1, BBS1, BRCA2, CACHD1, CAPRIN2, CCDC73, CDA, CEP89, CLN8, CMTM4, COL14A1, COL1A2, COL6A6,
COMMD3-BMI1, CSNK1A1L, DDX60, DGAT1, DGKD, ELAC1, EML3, EPDR1, F8, FAM117A, FAR2, FBRSL1, FBXL8, FBXO41, FURIN, GPATCH2L, GPD1, HERPUD1, HIPK1, HLA-E, IFT81, JOSD1, KBTBD2, KDF1, KIF21B,
KLC1, KLF5, KLHL18, LAMA3, LAMC2, LIPE, LOXL2, LPIN1, LRP11, MACC1, MEF2D, METRN, MINDY2, MKRN1, MLH3, MOB3A, MRPL34, MT2A, NDFIP2, NECTIN3, NIPSNAP3A, ONECUT2, OTC, OTUB2, PARP9,
PCSK5, PHYH, PIGH, PKD2, PMS2, POP5, PRSS8, PTPRD, PUSL1, PXMP4, RAB6B, RAD9A, RALGAPA2, RAP1B, RASSF8, RELB, RFXAP, RGL3, RHOB, RIN3, RIOX1, RNF6, RPS27A, SETD5, SGSH,
SH3D19, SIGIRR, SLC17A5, SLC26A2, SLC2A3, SLC38A12, SNRK, SNTA1, SPHK2, SREBF1, SS18, STBD1, STK17A, STK36, SUPT3H, SUPT4H1, SURF1, SYTL1, TCP11L1, TIMM17B, TIMM8A, TM7SF2, TM7SF3, TMEM185B, TMEM223,
TMEM263, TMT1A, TNFRSF12A, TRPM7, TTC39A, TUBAL3, TUT4, TYW2, USP45, VPS37C, VWA3B, WDR19, YPEL5, ZBTB41, ZDHHC18, ZDHHC2, ZFYVE26, ZNF24, ZNF264, ZNF460, ZNF823, ZRSR2
